CPC018 ASC 24H-BRD-K50384076-10.0
Homo sapiens, Enrichr library LINCS L1000 Chem Pert

Set type: genes differentially expressed after treatment with a drug or compound
Resource: https://clue.io/

Up-regulated or higher (44):
ACSF2 NUBP2 ZNF91 ZNF83 CLEC16A ERG28 ALDOA SLC1A4 KCNF1 BMP15 NRG1 COX7B NPM1 AKR1A1 CTTN ADK COX7A2 FGA KCNK5 KCNN4 CASKIN2 DCAF11 CLEC1B ZSCAN5A ZNF862
APRT CEP104 DR1 ZSWIM1 CLCNKB TM4SF1 ZNF821 ACTL7A LMO4 BNC2 INTS9 BRCA2 PPP2R5B PLEKHH3 SPATA6 HOXA11 SNHG20 SULT1E1 L1CAM

Down-regulated or lower (37):
CACYBP, ITCH, ARMH3, MRPS16, LHCGR, CPNE3, CREBBP, GRM5, PCMT1, PPP2R3C, C2, ATF5, PIN1, HCG4, DLEC1, ZNF813, DRD1, CD58, CFLAR, BTD, AKT1, GRN, ACSBG1, APOE, BCL6,
RAI14, ATP6V0A1, ADM, AP1S1, BLVRA, RACK1, POLB, CENPM, BECN1, CHEK1, B4GALT3, ADRB2
